Class Gata3 Reprograms Gain GSE99479 12
Homo sapiens, Enrichr library RNAseq Automatic GEO Signatures Human

Study: GSE99479
Set type: genes differentially expressed between conditions of a GEO RNA-seq study

Up-regulated or higher (250):
ABCA1, AC139143.2, ACTA2, ACTG1P17, ACTG1P21, ACTG1P9, ACTG2, ACTN4P1, AHNAK2, AMPH, AP000769.1, APOL6, ASAH2, AXL, AZGP1, AZGP1P1, B2M, BAZ2B, BCAS1, BST2, C1R, C3, C6orf141, C9orf152, CAMK1,
CAPG, CCDC80, CCDC88A, CCN2, CD36, CD9, CDH13, CEACAM6, CELF2, CHIC2, CHPT1, CILP, CLK1, COL11A1, COL1A1, COL1A2, COL21A1, COL5A2, CP, CREB5, CRISP3, CTSH, CTSK, CYP4X1, DAB2,
DAPK1, DAZAP2, DDIT3, DDX3Y, DDX60L, DGAT2, DHX58, DIXDC1, DMD, DNMT3A, DPT, DTNA, DTX3L, DUSP6, EEF1A1P5, EFEMP2, ELAPOR2, ELN, FAP, FBN1, FHL1, FILIP1L, FN1, FOXP1, FSTL1,
FTH1P2, FTH1P5, FTL, FXYD3, GALNT7, GAPDHP63, GNMT, GPX1P1, GSTP1, H3-3B, HBB, HBG2, HILPDA, HLA-A, HLA-B, HLA-C, HLA-DQA1, HLA-F, HLA-G, HSPA1L, IFI27, IFI35, IFIH1, IFIT5, IFITM1,
IFITM2, IFITM3, IGF1, IGFBP7, IQCN, IRF1, IRF9, ITGA10, ITM2C, KLF3, KLF7, KRT23, KRT80, LAMA4, LAMP3, LAP3, LCOR, LCP1, LGALS3BP, LIPE, LOX, LRIG3, LRP1, LRRC31, MAGED2,
MARCKS, MBNL2, MCAM, MEAF6, MEF2A, MGLL, MSN, MSNP1, MT1P3, MT2A, MTSS1, MX1, MYH11, MYL6, MYO1B, NACA, NCKAP1L, NOVA1, NR2C1, NRP1, OAS2, OAS3, OASL, OGT, OXTR,
PARP10, PARP14, PARP9, PDIA3P1, PDLIM3, PFDN5, PFN1P10, PHLDB2, PIP, PLAAT4, PLIN2, PLSCR1, POTEJ, POTEKP, PPIAP22, PPP1R1B, PRELP, PRRX1, PRSS23, PSAT1, PSMB8, PSME2, PSME4, PTPRC, RAG1,
RBM5, RBMS1, RIGI, RNF19B, RP11-12M9.4, RP11-231C18.3, RP11-334L9.1, RP11-451J24.1, RP4-765C7.2, RPL41, RUNX1, S100A4, S100A6, S100P, SAT1, SCGB2A2, SDR16C5, SERHL2, SERPINA1, SERPINA3, SERPING1, SH3PXD2A, SIPA1L2, SKAP2, SNRPFP1,
SORBS1, SP100, SPARC, SPARCL1, SPATA13, SPATA6, SPI1, SRSF5, STAB1, STAT1, STEAP1, STEAP2, STEAP4, TAGLN, TBC1D8, TCF4, TFF3, TGFBI, THBS2, TMEM87A, TMSB10P1, TMSB4X, TMSB4XP6, TRIB1, TRIM21,
TRIM29, TSPAN12, TTC6, TUBA1A, TUBA1B, TUBA4A, TUBAP2, TUBB2A, TXNIP, UBBP3, UBE2L6, USP18, USP32P1, VEGFA, VIM, XAF1, YPEL3, ZEB2, ZNF10, ZNF26, ZNF512, ZNF655, ZNF737, ZNF84, ZNF891

Down-regulated or lower (250):
DNAJC3, SEPTIN9, RAPGEF1, HYOU1, DHCR24, EHD1, GHR, PCYOX1, LDLR, BROX, SHCBP1, SLC20A1, OSBP, SCIN, SLC7A5, HEG1, ABAT, PHTF2, UCK2, RTN4, PTGER3, PELP1, PRRC2B, POLR2A, AP2M1,
CALR, CNOT12, ARHGAP35, SF3B4, CNN2, TENM3, PIP4K2B, SIGMAR1, AHCY, CTSD, CDCA5, RNF187, NPC2, NOMO2, PXDN, LAMC1, PFKFB3, SATB1, CDC42EP4, TFRC, CLU, POFUT1, LARP1, THSD4, CLPTM1L,
HNRNPL, FBXO45, CDC42BPB, PSMD3, KIF1C, RRM2, PIGS, DHTKD1, ENAH, CERS2, CAPN1, CPSF7, KDM2A, PLK1, VKORC1L1, NAXE, PBX1, TMT1A, YWHAG, NHERF1, P4HB, LTBP1, GAA, EIF4G1, BAHD1,
TPD52L1, TRAM2, RNPEP, UBL3, GSTM3, ATP2A2, FJX1, SEPTIN8, FKBP4, CYP1B1, DNASE2, JUP, UBFD1, ANXA9, LETM1, SMC4, ITGAV, FGFR2, PTPN1, ABCA2, ATP1A1, LPCAT1, LRRN3, SF3A1, PCDHGB5,
MEGF9, CDV3, YWHAB, SHC1, GREB1, FARP1, CRIM1, PREX1, GRB2, PKM, RCOR1, POM121, MYORG, FOXRED2, LAPTM4B, GTF3C1, AP3D1, KRT8, PLK2, NUP210, AOPEP, UHMK1, STC2, MEN1, MCM2,
TACC3, GBA1, TRIM28, DIAPH1, LASP1, IFT25, RB1, ESPL1, PTGFRN, UBQLN4, ACSS1, HDGF, SCARA3, SPINT1, SOX13, MTCL2, MICB, IGF2R, DSTN, IGSF3, NNT, ATL3, BRI3BP, TFDP1, NPLOC4,
ATP13A3, THBS1, CDC25B, NDST1, PPP1R10, EPHX1, DAG1, INPPL1, EVPL, NOMO3, SACK1D, CNNM4, IARS2, SLC35E1, ATP6AP1, JAK1, CD24, WWC1, PSMD2, KPNA2, ECE1, BPNT2, EFHD1, PRKCSH, KPNB1,
UAP1L1, DCAF7, SEMA3F, GNB1, NOMO1, CELSR1, FAM168B, ABCA3, WNK1, OLFM1, SMG5, NIBAN2, NPEPPS, MYO1C, CLCN7, SURF4, CADM1, TOB1, INCENP, DARS2, DDR1, MANEAL, ATP6V0A1, ARHGAP11A, CMTM4,
PARP1, LRIG1, WDR26, CXCL12, PLOD1, TCF19, BAG6, PAK2, PCDHGC3, WWC3, APP, PVR, BAZ1B, ASS1, TNS3, BLTP3A, TP53, PRRC2A, PDCD4, PTPN14, FOXM1, CA12, LAMP1, NCAPD3, C14orf132,
RAB29, MUC1, CRABP2, IVD, SCARB1, TMEM132A, ADGRG1, UBQLN2, HK1, GATA3, CAP2, HTATIP2, DENND4B, PEG10, FLNB, PGCKA1, GALNT2, E2F1, ZNF217, LARGE1, NPNT, MAP6D1, SERTAD4, UHRF1, IGFBP5
